Organism: Homo sapiens
Source: Harmonizome dataset LINCS L1000 CMAP Signatures of Differentially Expressed Genes for Small Molecules
Set type: small molecule perturbation
Association: gene-small molecule associations by differential expression of gene following small molecule perturbation
Measurement: gene expression by L1000 assay

Increased expression (40):
1060P11.3, ADM, ATF3, C1orf116, CLDN10, CLU, COL13A1, DHRS2, DNAJB1, DUSP1, EIF4A1, EPN2, FAM13A, GBP2, GULP1, HMGCS2, HMOX1, HSPA1A, HSPA6, JAM3, JUN, KYNU, L1CAM, LEF1, MAL,
MAN1C1, ME1, NRCAM, PBX1, PDGFRA, PLAGL1, RHOBTB3, RPL38, RPS11, SLC2A3, TARP, TMEM158, TRIM16, ZIC1, ZNF185

Decreased expression (55):
- ASNS (asparagine synthetase (glutamine-hydrolyzing))
- ATP5F1E (ATP synthase F1 subunit epsilon)
- AVL9 (AVL9 cell migration associated)
- CBX3 (chromobox 3)
- CCL19 (C-C motif chemokine ligand 19)
- CCND2 (cyclin D2)
- CD24 (CD24 molecule)
- CSTA (cystatin A)
- CXCL13 (C-X-C motif chemokine ligand 13)
- CXCL14 (C-X-C motif chemokine ligand 14)
- DEFB1 (defensin beta 1)
- DST (dystonin)
- ENPP2 (ectonucleotide pyrophosphatase/phosphodiesterase 2)
- EPCAM (epithelial cell adhesion molecule)
- EZR (ezrin)
- FABP4 (fatty acid binding protein 4)
- FAS (Fas cell surface death receptor)
- FKBP9 (FKBP prolyl isomerase 9)
- G0S2 (G0/G1 switch 2)
- GARS1 (glycyl-tRNA synthetase 1)
- GGCT (gamma-glutamylcyclotransferase)
- GSTP1 (glutathione S-transferase pi 1)
- IFI27 (interferon alpha inducible protein 27)
- IFI6 (interferon alpha inducible protein 6)
- IGHM (immunoglobulin heavy constant mu)
- IKZF1 (IKAROS family zinc finger 1)
- KLF5 (KLF transcription factor 5)
- KRT14 (keratin 14)
- KRT5 (keratin 5)
- LCN2 (lipocalin 2)
- LDHB (lactate dehydrogenase B)
- LGALS1 (galectin 1)
- LSM5 (LSM5 homolog, U6 small nuclear RNA and mRNA degradation associated)
- MAOA (monoamine oxidase A)
- MFAP5 (microfibril associated protein 5)
- MMP7 (matrix metallopeptidase 7)
- MMP9 (matrix metallopeptidase 9)
- MSX1 (msh homeobox 1)
- NUSAP1 (nucleolar and spindle associated protein 1)
- OLFM4 (olfactomedin 4)
- PLAAT3 (phospholipase A and acyltransferase 3)
- POLR2L (RNA polymerase II, I and III subunit L)
- PPP1CB (protein phosphatase 1 catalytic subunit beta)
- PRSS8 (serine protease 8)
- PTGS2 (prostaglandin-endoperoxide synthase 2)
- RNASE1 (ribonuclease A family member 1, pancreatic)
- RPL36 (ribosomal protein L36)
- SCGB1D2 (secretoglobin family 1D member 2)
- SCGB2A2 (secretoglobin family 2A member 2)
- SIRT3 (sirtuin 3)
- SNRPE (small nuclear ribonucleoprotein polypeptide E)
- SPP1 (secreted phosphoprotein 1)
- SSR3 (signal sequence receptor subunit 3)
- TWF1 (twinfilin actin binding protein 1)
- VTCN1 (V-set domain containing T cell activation inhibitor 1)

Set: BRD-A24396574_celastrol_MDAMB231_3_h_1.11_um
